# CRCGN015_MCF10A_48H:J12

Organism: Homo sapiens
Source: Harmonizome dataset Carcinogenome Chemical Perturbation Carcinogenicity Signatures
Set type: small molecule perturbation
Association: gene-small molecule perturbation associations by differential expression of gene following small molecule perturbation
Measurement: gene expression by L1000 assay

tretinoin 11.14 um perturbation at 48 h in MCF10A (Carcinogenome)

Increased expression (21):
- MYL9 (myosin light chain 9)
- HOXA5 (homeobox A5)
- FHL2 (four and a half LIM domains 2)
- FPGS (folylpolyglutamate synthase)
- PACSIN3 (protein kinase C and casein kinase substrate in neurons 3)
- DSG2 (desmoglein 2)
- ALDOC (aldolase, fructose-bisphosphate C)
- BAG3 (BAG cochaperone 3)
- PHF2 (PHD finger protein 2)
- STIMATE (STIM activating enhancer)
- PLOD3 (procollagen-lysine,2-oxoglutarate 5-dioxygenase 3)
- GMIP (GEM interacting protein)
- ELOVL6 (ELOVL fatty acid elongase 6)
- ERBIN (erbb2 interacting protein)
- HOXA7 (homeobox A7)
- SERINC5 (serine incorporator 5)
- TPM1 (tropomyosin 1)
- CORO1C (coronin 1C)
- JARID2 (jumonji and AT-rich interaction domain containing 2)
- SLC16A3 (solute carrier family 16 member 3)
- SEPTIN8 (septin 8)

Decreased expression (48):
- RGS2 (regulator of G protein signaling 2)
- S100A8 (S100 calcium binding protein A8)
- STAT1 (signal transducer and activator of transcription 1)
- KRT14 (keratin 14)
- NGRN (neugrin, neurite outgrowth associated)
- NCK1 (NCK adaptor protein 1)
- CSRP2 (cysteine and glycine rich protein 2)
- RECQL (RecQ like helicase)
- DYNLT3 (dynein light chain Tctex-type 3)
- ALOX12B (arachidonate 12-lipoxygenase, 12R type)
- GOLT1B (golgi transport 1B)
- HMGA2 (high mobility group AT-hook 2)
- CMAS (cytidine monophosphate N-acetylneuraminic acid synthetase)
- SPX (spexin hormone)
- ALOXE3 (arachidonate epidermal lipoxygenase 3)
- KLK11 (kallikrein related peptidase 11)
- ARID5B (AT-rich interaction domain 5B)
- AADAC (arylacetamide deacetylase)
- MMP3 (matrix metallopeptidase 3)
- LY6G6C (lymphocyte antigen 6 family member G6C)
- LCE2B (late cornified envelope 2B)
- TIMM8A (translocase of inner mitochondrial membrane 8A)
- TNFRSF6B (TNF receptor superfamily member 6b)
- HERPUD1 (homocysteine inducible ER protein with ubiquitin like domain 1)
- LDHB (lactate dehydrogenase B)
- YIPF4 (Yip1 domain family member 4)
- NLRP4 (NLR family pyrin domain containing 4)
- CPA2 (carboxypeptidase A2)
- CDKL3 (cyclin dependent kinase like 3)
- SLCO4A1 (solute carrier organic anion transporter family member 4A1)
- CTRB1 (chymotrypsinogen B1)
- NSDHL (NAD(P) dependent 3-beta-hydroxysteroid dehydrogenase NSDHL)
- S100A4 (S100 calcium binding protein A4)
- ORC3 (origin recognition complex subunit 3)
- NTSR1 (neurotensin receptor 1)
- SLC19A3 (solute carrier family 19 member 3)
- WNT16 (Wnt family member 16)
- MT2A (metallothionein 2A)
- AKAP3 (A-kinase anchoring protein 3)
- RARS1 (arginyl-tRNA synthetase 1)
- IAPP (islet amyloid polypeptide)
- KANSL1L (KAT8 regulatory NSL complex subunit 1 like)
- ING4 (inhibitor of growth family member 4)
- CTNNAL1 (catenin alpha like 1)
- REXO5 (RNA exonuclease 5)
- TNFRSF11B (TNF receptor superfamily member 11b)
- CDSN (corneodesmosin)
- CTRL (chymotrypsin like)
